Organism: Rattus norvegicus
Source: Enrichr library DrugMatrix
Set type: genes differentially expressed in rat or human cells and tissues after a compound
Resource: https://ntp.niehs.nih.gov/drugmatrix/

Up-regulated or higher (296):
Abcc2, Abcc4, Acaa1b, Acaa2, Acox1, Acsl3, Acsl4, Adh1c, Ahcy, Ak4, Akr1b15, Akr7a3, Aldh3a2, Aldh6a1, Anp32a, Apoe, Araf, Arfgap3, Arid2, Arl6ip5, Arl8b, Asns, Aspg, Atad1, Atp1b1,
Atp5mc2, Atp6ap2, Atp6v1c1, Atp6v1f, Baiap2, C17h6orf62-ps1, C1qbp, Ca2, Canx, Ccn2, Cd63, Cdo1, Cdv3l1, Chd1l, Cipc, Cisd1, Cldn3, Cldn7, Clta, Cnn3, Copg1, Cpt1a, Creg1, Creld2, Csrp1,
Cstb, Ctsd, Ctsl, Ctss, Cul3, Cyb5a, Cyp2e1, Cyp4a8, Dab2ip, Dhdds, Diaph1, Dnajb9, Dnajc3, Dsp, Dusp3, Dynll2, Echs1, Eci3, Eef1b2, Eif2s1, Eif2s2, Eif3g, Eif4a1, Eif4ebp1, Eif5,
Emc3, Epcam, Ephx1, Ephx2, Eps8, Etf1, Etnk1, Exosc4, Exosc5, Ezr, Fads3, Fhl1, Fkbp11, Fkbp5, Ftcd, G3bp2, G6pd, Gars1, Gclc, Gclm, Gda, Gdi2, Ggh, Glyatl2, Gnpnat1,
Gpnmb, Gpx2, Grn, Gsr, Gsta2, Gstm1, Gsta3, Gstp1, Gstt3, Guk1, Hacl1, Hadhb, Herpud1, Hmgn1, Hnrnpa1, Hnrnpk, Hprt1, Hspa5, Hspb6, Igfbp3, Irak1, Itgb1, Itprid2, Ivns1abp, Jade1, Kcna2,
Klf9, Kti12, Lamtor2, Litaf, LOC100125365, LOC103690178, LOC120101643, Lyplal1, Manf, Map2k1, Mfn2, Mgp, Mif, Minpp1, Mrps18b, Mrps9, Nap1l1, Ndrg1, Nedd4l, Nifk, Ninj1, Nipsnap1, Nme2, Nnt, Nop53,
Npm1, Nqo1, Nr0b2, Nsun2, Nudc, Odc1, P4hb, Pabir1, Paics, Pcbp1, Pck1, Pck2, Pdia4, Pgk1, Pgrmc1, Plekhb2, Pmpca, Pnpla2, Ppcs, Ppp1cb, Ppp2ca, Ppp2cb, Ppp2r1b, Ppp3r1, Prdx1,
Prodh1, Prps1, Psma1, Psma6, Psmc1, Psmd2, Psmd4, Ptcd3, Ptgr1, Pttg1ip, Rab11fip5, Rab5if, Rab6a, Rack1, Rad23b, Rapgef5, Rbm3, Rbm39, Reep6, Rexo2, Rexo4, RGD1561181, RGD1564906, Rheb, Rhoa,
Rnf10, Rnf128, Rnps1, Rpl10, Rpl10a, Rpl12, Rpl23, Rpl29, Rps10, Rps15, Rps17, Rps19, Rps20, Rps3a, Rps5, Rps6, Rps7-ps20, Rps8, Rpsa, Rraga, RT1-Da, Sars1, Scamp4, Sdcbp, Sdf2l1,
Sec11a, Sec23b, Selenbp1, Serp1, Shmt2, Slc22a12, Slc25a33, Slc27a2, Slc2a2, Slc38a3, Slc3a2, Slc6a18, Slco1a1, Slco1a8, Smad4, Smim14, Snrpel1, Snx5, Spns1, Spp1, Spsb1, Sptbn1, Srm, Srxn1, Stat3,
Stradb, Sts, Stx7, Suclg1, Sulf2, Sult1a1, Taldo1, Tcp1, Tmbim6, Tmed10, Tmed2, Tmed9, Tmem134, Tmem147, Tmem205, Tmem248, Tmem252, Tnfrsf12a, Tns1, Tprg1l, Tpt1, Trak1, Tsc22d1, Tsc22d3, Tsc22d4,
Txnip, Ube2b, Ube2z, Ugdh, Ugp2, UGT1A6, Ugt2b7, Umod, Upb1, Use1, Uso1, Usp2, Vdac3, Vmp1, Wars1, Yars1, Ybx3, Ywhag, Zc3h15-ps3, Zwint

Down-regulated or lower (304):
Fmc1, Slc3a1, Acadm, Ddx6, Igsf11, C18h18orf32, Cdc42, Selenop, Prkd3, Atp5f1c, Ndufb5, Mpc1, Hnrnpm, Adamts1, Sostdc1, Lamp1, Dpys, Msmo1, Col4a1, Tmlhe, Adi1, Ankrd10, Sult1c2a, Adss2, Nit2,
Nrep, Akr1b1, Adora3, Tagln, Glul, Flna, Nfe2l2, Mrpl16, Plpp3, Mxd4, Tnfsf13, Pah, Npc2, Ndufb11, Hsd11b2, Maf, Cwc27, Cryab, Fxyd2, Snx2, PTHR1, Slc29a3, Calm2, Myadm, Txn1,
Akr1a1, Atp5f1a, Trappc13, Cox14, Ces1c, Ethe1, Atp6v1a, Septin4, Sdhd, Nptxr, St3gal6, Calm3, Map4k3, Apcs, Sephs2, Atp5f1d, Arhgef18, Fuom, Grhpr, Atp5po, Bola3, Bbs2, Rbp1, Ankrd13c, Rnaset2,
Fam91a1, Mrfap1, Rpl6, HIST1H4B, Micos10, Ldhal1, Gpx3, Dpp7, Bok, Cycs, Mtch2, Msrb1, Rab29, Aspa, G0s2, Dnaaf9, Nap1l4, Dio1, LOC690109, Eif4g2, Id3, Nudt4, Dao, Hspa8, Xylb,
Scp2, Cxxc5, Grpel1, Pnp, Stmn1, Col6a3, Ibsp, LOC302085, Faap24, Kifc1, Pacc1, Snw1, Glb1, Defb1, Alad, Tmpo, Marchf6, Dgkg, Ndufb10, Furin, Tmem256, Skap2, Snn, Mal2, Hadh,
Prc1, Crym, Banf1, Cxcl16, Lactb2, Churc1, L3hypdh, Cox7b, Pgcka1, Cmbl, Fn3k, Mrpl28, Fbp1, Nek7, Ranbp1, RGD1565889, Ctsh, Ciapin1, Fbln5, Kank1, Fahd1, Igfbp5, Rida, Wfdc2, Tbca,
Smad5, Acsm2, Krt7, Dusp7, Echdc1, Uba2, Crtap, Gucy1b2, Papss1, Cd74, Pcolce, Rdh16, Dock8, Mesd, Mcee, Lrp2, Prxl2b, Sod1, Nudt16l1, Pecr, LOC100910973, Hmga2, Fmo1, Psma2, Cox7a2l,
Espn, Abca2, Selenof, Prodh2, Esd, Park7, Thnsl2, Cops9, Sc5d, Tgm2, Acta2, Rarres2, Bckdhb, Slc37a4, Zfp36l1, Ehd1, Cog2, Anpep, Tnfsf12, Ldha, Hsbp1, Calml4, Nlgn2, Mrpl41, Snx6,
Rps11, Bnip3l, Snrpb, Lage3, Tpcn1, Cdkn1c, Popdc2, Sdhb, Mrps33, Mpst, Marcks, Pkig, Cltrn, Gspt1, Nid2, Tnc, Spon1, Tmem14c, Gc, Apoo, Mrps23, Dus1l, Mrps12, Slc19a1, Mrps16,
Polr2f, Slc22a1, Acy1, Cx3cl1, Scnm1, C13h1orf115, Echdc2, Ncbp1, Ypel3, Fbxo9, Dram2, Mrps25, Slc25a30, Hao2, Washc3, Cxcl12, Zfp638, Mccc1, Lyz2, Btf3, Fbxo11, Tff3, Comt, Hspe1, S100a1,
Prlr, Lgals3bp, Cela1, Arpc1a, Tst, Tmem50a, Iah1, Tubb4b, Thap4, Glod5, Kgd4, Sephs1, Lrpap1, Gatm, Ndufv2, Ndufb8, Snx3, Sparc, Trim35, S100a4, Cggbp1, Psph, Rtl8a, Fahd2a, Galnt11,
Fth1, LOC685548, Atp5mc3, Ppp3ca, Lamtor4, Ciao2a, Ddc, Vps29, Mtmr11, Yipf1, Atp5pb, Scoc, Eln, Mrps5, Prkra, Oplah, Nedd8, Spp2, Tmem223, Tyrobp, Nr1h4, Ndufa5, Trappc2, Dcxr, Calb1,
Osgin1, Acss2, Bkgd, Atp6v0e2

Set: Bromodichloromethane-430 mg/kg in CMC-Rat-Kidney-1d
